# 4-AMINOPHENOL

Organism: Homo sapiens
Source: Harmonizome dataset LINCS L1000 CMAP Chemical Perturbation Consensus Signatures
Set type: small molecule perturbation
Association: gene-small molecule associations by differential expression of gene following small molecule perturbation
Measurement: gene expression by L1000 assay

An amino phenol (one of the three possible isomers) which has the single amino substituent located para to the phenolic -OH group. (Chemical Entities of Biological Interest Ontology, CHEBI_17602)

Increased expression (5):
- CBR3 (carbonyl reductase 3)
- HMOX1 (heme oxygenase 1)
- AKR1C1 (aldo-keto reductase family 1 member C1)
- FLNC (filamin C)
- AKR1C2 (aldo-keto reductase family 1 member C2)

Decreased expression (1):
- MAP7 (microtubule associated protein 7)
